PFKM
Homo sapiens, Enrichr library LINCS L1000 CRISPR KO Consensus Sigs

Set type: genes differentially expressed after knockdown, knockout, mutation or overexpression of the named gene
Resource: https://maayanlab.cloud/sigcom-lincs/#/Download

Up-regulated or higher (245):
ABHD11, ABLIM1, ADGRE5, ADO, AEBP1, AGPS, AHCY, AHNAK2, AHSA1, AKAP12, AKR1B1, ALDH1A2, AMDHD2, ANKRD27, APOA1, ARHGAP26, ARHGDIB, ATF3, ATF4, AUTS2, BBOX1, BMP2, BTN2A1, C1GALT1, CA2,
CASP2, CCL20, CCN1, CCN2, CCND2, CCT6A, CD1E, CDH1, CDH2, CGGBP1, CHIC2, CLTB, CNN3, CNOT4, COCH, COL11A1, COL16A1, COL5A2, CREB5, CRISP3, CRYAB, CSE1L, CTSV, CUTA, CX3CR1,
CXADR, CXCL1, CXCL2, CXCL3, CXCL8, DDX10, DHCR7, DHRS11, DKK3, DNAJA1, DNAJA3, DNAJB1, DNAJC7, DNMT3A, DSC2, DSP, ECM1, EEF1D, EFNB2, EIF2S3, EIF3G, EIF5A, EIF6, EMP1, ENC1,
ENDOD1, EPHA2, ETS1, EXT1, EXT2, EZR, F3, FABP7, FILIP1L, FN1, FNBP1, FOSL2, FXR1, GAB2, GALNT3, GATA6, GDPD5, GJA1, GLRB, GMDS, GPC3, GPI, GPM6A, GPRC5A, GRB7,
GRIA2, GSK3B, GSPT2, HDAC9, HERC5, HMGCS1, HNRNPL, HOPX, HSPA1A, HSPA6, HSPA8, HSPH1, IDH3B, IER5, IFI6, IGF1R, IGFBP2, IGLL1, IL1RN, IMPDH2, INAVA, IRS2, ISLR, ITCH, JAG1,
JMJD6, KHDRBS3, KLF2, KLF6, KLK5, KRT19, LBH, LGALS9, LIF, LIMCH1, LIPG, MACF1, MAFF, MAGI2, MAP4K4, MAPK9, MAVS, MELK, MGP, MICAL2, MSMO1, MTCH1, MXRA7, MYBPC1, NOP56,
NPIPB3, NR4A2, NUCLEOLIN, NUTF2, ODC1, OSBPL10, OSTF1, OXSR1, PACSIN2, PANK2, PAPSS2, PCNA, PCSK5, PDAP1, PDHX, PDLIM2, PELI2, PFDN6, PFKFB3, PFKP, PGAP3, PHLDA2, PICALM, PIN1, PIP5K1B,
PKIG, PLA2G4C, PLA2G5, PLAAT3, PLAT, PLEKHB1, PMP22, PNMA2, PPP1R15A, PPP2R2A, PRELP, PRKCA, PSMB9, PTP4A3, PTPRD, PTX3, PUF60, RABGAP1L, RALA, RASSF2, RELB, RFTN1, RGS4, RIT1, RND3,
RRAGD, RRP7A, S100P, SAMD4A, SCAND1, SCEL, SCRG1, SDC4, SERPINB2, SERPINH1, SLC12A2, SLC24A3, SLC26A3, SLC39A14, SNCA, SNRPB, SNX17, SOX9, SPR, SPRED2, ST6GALNAC5, STK39, STT3A, SYNM, TAP1,
TCTA, THBS2, TJP2, TLE1, TLE4, TM4SF1, TMEM100, TMEM248, TRIB2, TUBB2A, TUBB4B, TUBB6, U2AF1, UBAP2, UPP1, UTP14A, VCAM1, WT1, XRCC6, YAP1

Down-regulated or lower (248):
ACVR1B ADAMDEC1 ADI1 ADIPOQ AHR AKR1C1 AKR1C2 AKR1C3 ALB ALDH1A1 ALDH2 ANAPC5 ANP32E ANPEP APPBP2 APPL2 ARL1 ARPC3 ASB8 ASF1A ASPH ASRGL1 ATF1 ATP13A3 ATP2A2
ATP5MC2 ATXN7L3B BAMBI BASP1 CA12 CAND1 CAV1 CAV2 CBX5 CCDC59 CCNF CD14 CD164 CD177 CD48 CDA CDC50A CDK17 CDK2AP1 CFI CHD9 CIT CKAP4 CLEC2B CLPX
CNOT2 COX6A1 COX7B CPM CREG1 CRK CS CSAD CSGALNACT1 CST7 CXCL9 DAZAP2 DCPH1 DCTN2 DCXR DEFB1 DEPTOR DMXL1 ECH1 ECI2 EIF4B ENPP2 EP400 ESR1 EVI2A
FAM3C FASN FBLN1 FBXO21 FCER1G FKBP11 FNDC3A FOXD1 FZD1 FZD10 FZD6 GCHFR GLIPR1 GLTP GNG11 GNPTAB GNS GPN3 GPR171 GZMB HADH HECTD4 HGD HINT1 HIPK1
HMGA2 HOXA5 HOXB2 HOXB7 HOXC4 HOXC6 HSD11B1 ID1 ID2 IDO1 IFT81 INHBB IRS1 ISCU ITGAE ITGB1BP1 JCHAIN KANSL2 KLF10 KLHL9 KNTC1 KPNA3 KRR1 LARP4 LEMD3
LPAR6 LTA4H LXN LYZ MAOA MAP2K6 MDFIC MECOM MED13L METAP2 METTL9 MGLL MIA3 MIF MRPL13 MRPL42 MT1E MYL6B NCOR2 NEMP1 NFIB NFYB NNMT NRP1 NUP37
OS9 OSBPL8 P2RX4 PAFAH1B1 PALMD PCLAF PCP4 PDCD4 PEBP1 PEX2 PFDN5 PHACTR2 PLCB1 PLIN1 PLIN2 PLOD2 PLPP3 PLTP PLXNC1 POLR3B PPARG PPP1CC PPP1R12A PPP1R2 PRDM4
PRKAR2B PSMD10 PSMD9 PTGER3 PTPN11 PWP1 RAB21 RAP1B RGCC RGS1 RNF41 RPL39L RPS27L RTN2 RUNX3 RXYLT1 SAXO6 SCAF11 SCD SEL1L SEMA3C SEMA4A SERPINA1 SERPINF1 SGPP1
SIRT3 SKAP2 SLC30A1 SLC38A1 SLC38A2 SLC7A8 SMARCC2 SP3 SPATS2 SRGN ST6GALNAC2 SUB1 SUOX TBC1D15 TBC1D9 TCN1 TDG TES TFF1 TIMELESS TMBIM6 TMED2 TMEM14A TMPO TMT1A
TOB1 TRIAP1 TRIM8 TRPS1 TSFM TWF1 TXNDC9 TYMP UBE2J1 UBE2N UBE3B UNG UQCRQ USP13 USP48 WASHC3 WASHC4 WSB2 XPOT ZBTB18 ZDHHC17 ZKSCAN1 ZNF140
